Ulk1 knockout mouse GSE60778 sample 1966
Mus musculus, Enrichr library Gene Perturbations from GEO

Study: GSE60778
Set type: genes differentially expressed after knockdown, knockout, mutation or overexpression of the named gene
Resource: http://www.ncbi.nlm.nih.gov/geo/

Up-regulated or higher (325):
Map2k4, Galnt18, Tceal8, Tgfb3, Chst1, Prnp, Hoxd10, Raly, Psmb5, Gvin-ps2, Rin3, Col8a1, Cd81, Atp6v0b, S100a4, Zxda, Serpinb9f, Selenow, Arhgef28, Cyba, Gpnmb, Zbed4, Csrp1, Ghr, Slc4a1ap,
Crim1, Pxdc1, Unc5b, Bex3, Kif5c, Rpp14, Actg2, AI607873, Lama5, Adgre5, Stk40, A130010C12Rik, H1f2, Hras, Emc10, Ube2m, Plekhg2, D0Kist3, Sox11, Nrn1, H2bc9, Pstpip1, Gspt2, Irak2, Tgfb2,
Ifi213, Sema3f, Tesk1, Pak3, Emp1, Psma8, Cdc42ep3, Cbr2, Fez2, Itpr3, Gdpd5, 5031439G07Rik, Tspan6, Shroom2, Srp9, Gpt2, Siglecg, Hs3st1, Pappa, Ebf3, H19, H4c1, Nbdy, Ass1, Fam171a1,
Fjx1, Adm, Chst7, Mcm6, Cavin3, Alcam, Rragb, Ralyl, Tceal9, Cdkn1c, Ly6c1, Neu1, Nes, Uqcc6, Mfsd2a, Slc2a6, Dmrta2, Ccl5, Sspn, Akt1s1, Bltp3b, Zfp362, Hmgn5, Idh2, Rasa1,
Srp14, Ptn, Nppb, Ndfip1, Slc24a3, BC031181, Pard6g, Trim30a, Plscr2, Clic1, Dgkq, Stambpl1, Khdrbs3, Serp2, Gata3, Necap2, Ifi211, Tpbg, Msn, Etfb, Lurap1l, Ankrd1, Bax, Csrnp1, Hoxd13,
Pkp2, Mylk, Fzd7, Prkg2, Macc1, Anxa4, Cdr2, Cd151, Spcs3, Aif1l, Akap12, Stbd1, Atp1b1, Uap1, Zeb1os1, Ccn2, H4c9, Renbp, Man2a1, Lbh, Fbln2, Tspan2, Supt16, Foxc1, Ifi27l2a,
Irx2, Osr2, Plagl2, Nrp1, Anxa8, Gm5801, Scarf2, Apobr, Cryab, H2bc7, Sms-ps, Eno3, Tnfaip3, Tmem176b, Sp100, Wwc1, Elavl2, St6gal1, Fhdc1, Garnl3, Itih2, Col4a2, Fat1, Slc1a3, Klf6,
Thap4, Mthfd2, Tmem200b, Dyrk3, Stk39, Tsen34, Nupr1, Etv4, Acta2, Atf3, Klf13, Tshz3, Flt1, Lpp, Mid1ip1, Stc2, Klf2, Pdgfrl, Col4a1, Xist, Trim28, Adarb1, Glrx, Cln3, H4c17,
H2bc11, Dusp5, Agrn, Thsd1, Pls3, Gng11, Armcx1, Ctsk, Wtip, Ifi205, Inpp5a, Edn1, Spats2l, Ddit3, Actn4, Pdpn, Tle4, Slc2a1, Antxr1, Foxg1, Cops8, Itga3, Nrep, Lrrc75b, Chac1,
Hdac7, Ly6a, Hlx, Ndn, Wbp4, Fhl1, Snx30, Fos, Uap1l1, Sh3bgrl, Ccnd1, Efna5, Lpar4, Irx1, Zfp985, Tns1, Cmas, Kctd5, Gstm2, Itprip, 1700123O20Rik, Dbndd2, Prickle1, Rnpep, Has2,
Rgs4, Dync1h1, Tusc1, Pawr, Farsa, Bhlhb9, Epha2, Hs6st1, Llgl2, Phlda1, Sox4, Ripk4, mt-Nd5, Lamc1, Sgms2, Pim3, Capn5, Dusp6, H2-T5, Snx24, Epop, Glipr1, Lypd6, Serpina3g, Cttnbp2nl,
Col16a1, Thap12, B3galt6, Samd4, Nid2, Cdkn2b, Itga5, Mcam, Arl5a, Pou3f1, Tead2, Ywhaq, Igf2bp3, Nectin2, R3hcc1, Fosb, Pja1, Col18a1, Krt19, Rras, Gata6, Thbs1, Snurf, Pttg1, Pnpla2,
Hebp1, Ccdc68, Atf5, Dot1l, Tsc22d1, Rab31, B3gnt5, Iffo2, Acta1, Sys1, Igf2r, Lxn, Rnd3, Col4a5, Tbc1d23, Fblim1, Myl9, Ift43, Efnb1, Isg20, Sbk1, Dennd2a, Plaur, Fabp3, Mgll

Down-regulated or lower (275):
Nfkbia, Hoxc9, Alkbh7, Rgcc, Atp6v1d, Nudt9, Raet1b, Rmdn3, Rnf135, Sgcb, Foxq1, Enoph1, 4930524J08Rik, Cutc, Tle5, Cavin4, Cptp, Arsj, Lhfpl2, Stard5, Col6a2, Nfatc4, Aqp5, Thbs2, Snhg18,
Mab21l2, Abcb1b, Ccl7, Wnt10a, Arl6ip5, Srpra, Ly96, Eif2b1, Ptx3, Timp1, Colgalt1, Man2b1, Ccl2, Nt5c3, Dlx1, Plpp3, Ulk1, Fndc10, Fkbp11, Tlr2, Gsc, Ifi47, Csad, Tnfrsf11b, Fis1,
Slco2a1, FUT10, Coxfa4l3, Phactr4, Tmem223, 2700049A03Rik, Ctsh, Ccdc80, Unc93b1, Pik3r3, Nod1, Adora2b, Tfap2a, Emilin1, Igtp, Eno1, Lipa, Cops6, Pgs1, Sav1, H2-Q6, Fignl1, Plau, Pop5, Grem1,
Il1rl1, Arhgef3, Rgs10, Cxcl9, Ttc27, Zfp36l1, Stmn2, Dhx58, Arel1, Prl2c3, Shox2, Sparc, Lrrc8d, Dram1, Dlk1, Emp3, Ufsp2, Clip4, Gch1, AIM1, Sdk1, Atp5mc2, Crabp1, Chic2, Cd47,
Abhd16a, Gjb3, Il1rn, Fam110c, Wdr83os, Fcgrt, Mak16, Crlf1, Il13ra1, Plin2, Sox21, Uchl1, Snca, Olfml3, Pbk, Gdnf, Mmp2, Tbc1d7, Prdx2, Gpr176, Pds5b, Camk2n2, Wasf1, Dapk2, Hoxa5,
Pdf, Enpp1, Adh7, Htra1, Medag, Dtwd1, Dap, Ckb, Hoxa7, Ddx3y, Hey1, Abhd1, Sox2, Xtbd1, Picalm, Bscl2, C1qtnf12, Ccz1, Eif2s3y, Fbxw17, Gas7, Cxcl1, Adamts2, Me1, Cd59a,
Adi1, Meis2, Tubb2b, Cops4, Fam20a, Mrgprf, Gpx7, Scoc, Sec11c, Sim2, Clec2d, Prl2c2, Dpagt1, Mt2, Guca1a, H2-T23, Rpl39l, Klra4, Cd82, Slc48a1, Igfbp5, Cyp1b1, Csrp2, Cdc42ep2, Mmp23,
Haus1, Zng1, Zc2hc1a, Hoxc6, St3gal5, Rfc2, Ogfr, Ca12, Vps18, Dtnbp1, Hoxc10, Klhdc4, Tmem128, Ahcy, Rbbp9, Vasn, Tubb2a, Wnt5a, Pros1, Tbx4, Efemp2, Spink2, Slc75a1, Bcl6, Lrrc17,
Ch25h, Ctsc, Emb, Ccdc124, Lck, Hoxb7, Foxd1, Lrba, Gjb2, Rnaset2b, Cthrc1, Setd6, Erdr1x, Nt5e, Coa3, Snx6, Pebp1, Pcolce, Sgpp1, Lgals3, Naa25, Shroom1, Psmb9, Cd34, Aebp1,
Pdlim4, H2-Q8, Manbal, Zfp213, Stx11, 1810009N02Rik, Phf11d, Sox9, Wdr46, Eif4e3, Pkd2, Gltp, Klra20, Castor1, Ctnnbip1, Vps35, Trafd1, Pitx1, Esm1, Lrrc15, Pclaf, Igfbp3, Noazfp, Uqcrc1, Emilin2,
Galnt10, Ccn5, Acadm, Mt1, Tnfaip2, Igf2, Mns1, Pdgfra, Rhou, Cercam, Thbd, Rab32, Slc25a28, Fgf7, Twist1, Psmc5, Psmd8, Tmem98, Mrps17, Kctd15, Capn6, Septin9, Gm12250, Rbp1, Ca13
